Organism: Mus musculus
Source: Enrichr library RNAseq Automatic GEO Signatures Mouse
Set type: genes differentially expressed between conditions of a GEO RNA-seq study

Up-regulated or higher (250):
Sem1 Malsu1 Rpl22l1 Mrpl52 Ccdc107 Zfp606 Tomm40l Chrac1 Mrpl9 H4c9 Mycn Zfp182 Yipf4 Gadd45g Zfp987 Serpine2 Mrpl32 Elp6 Fcer1g Gtpbp6 Mrpl54 Erp44 Sugt1 Mtln Nab1
Cox7a2 Tatdn3 Klra3 H4c17 Gm4724 Rom1 Trbv26 Rps14 Atp6v1g1 Atp5mf Cgrrf1 Slc30a4 Gadd45gip1 HIST1H2AP Vti1b Bet1 Slc35b2 Rps27a Spata24 Cyb5r4 Suds3 Eef1akmt2 Timm8b Uimc1 Atp5mj
Micos13 Cnga1 Coxfa4l3 Gps2 Washc3 Otoa Gpat2 Ankrd13c Il10 Gnptg Rpl31-ps8 Hmox1 Pdcd2 Tmem160 Nupr1 Chmp4b Ndufb11 Arl4a Trib3 Gla Gm9625 Myl6 Zfp930 Rbpms Aimp1
Bbip1 Cklf Chchd3 Rplp1 Vcf2 Mea1 Casp4 Lsm5 Cxadr Eif4ebp1 Plscr1 Nrp2 Trbv16 H2ac11 Mospd1 Smim26 Scart1 Ly6c2 Pigyl Sec61g Rras2 Cox6c Pla1a Klra1 Gnpda2
Cebpzos Klre1 Carnmt1 Rpl41 Ccn3 Treml6 Ssr4 Gm15446 Poll Ndufs4 Acot8 A830005F24Rik Rpl10a-ps1 Rpl30 Efcab7 Cox7c Il21 Fcgr3 Jaml Tmem242 Arf6 Abhd16a Cdkn2b Ormdl3 Tm2d1
Rpl15 Rpl26 H1f0 Cd24a Arpc5l Hint2 Mrpl33 P2rx3 Prdx4 Soat2 Ly6a Polb Mocs2 H2ac13 Ndufv2 Cenpp Ncbp2as2 Slc3a2 Kbtbd3 3830403N18Rik 1110059E24Rik H3f3a Jchain Pin4 Aqp9
Adprm Uqcrh Atp5mg Zfp946 Rdh14 Gm14295 Selenok Lrrc40 Rnf11 Sap30l Klra7 Ppie Coa6 Ifi204 Tnfsf9 Lfng Pdcd2l Fkbp8 Mtrnr2l7 Gpx4 Rps17 Cox16 Yipf6 Serf2 Mob4
Gzmb Socs3 Tbca Lysmd3 1700048O20Rik Ddrgk1 Hibch Pigp Cops9 Mrps18c Rpl22 Rpl31 Tvp23b Gm3604 Aurkaip1 Lmna Zbtb35 Smim7 Mettl28 Rpl36al Rpl36a Tmem243 Gm43110 Cebpb Emc3 Flt3l
Stk40 Tpst2 Bcl3 Trabd Trbv12-2 Zfp617 Cox7b Ndufa2 Gfus Snrnp27 Ufd1 Trbv23 Trmo 2310009B15Rik Rps27 Mfsd11 Srsf11 Srp14 Pak6 Hsd17b1 Ttc5 Trbc2 Sec61b Trbv3 Ccdc12
Gm6710 Stard3 Ighm Rpl36a-ps2 Syf2 Acbd4 Tmem120a Ppp2r2d Glipr2 Gm10177 H3c3 Ptpn12 Mrps33 Rpl15-ps6 Zfp867 Klrc2 H1f2 Psmc6 Slc25a19 Rpl39l Il23a Rnf121 Akr1e1 Cfap91

Down-regulated or lower (250):
Plxnc1, Cd83, Cenpe, Ythdc2, Gm16867, Bank1, Mgat5, Parpbp, Pdcd1lg2, Insr, Tnrc6c, Pkd1, Aurkb, Cenpf, Cyria, Gramd1b, Pros1, Gxylt1, Pdpr, Bace1, Brca2, Tbc1d4, Hlcs, Slfn9, Ifi211,
Dapl1, Gan, Mycbp2, Rassf5, Arhgef12, Lmtk2, Nin, Smchd1, Lcp2, Magi1, Itga6, Brca1, Atm, Ncoa2, Ankib1, Rabep1, Lrp5, Avl9, Batf3, Utf1, Dglucy, Coro2a, Ccdc184, Nim1k, Mrtfb,
H60c, Dnmt3a, Entpd4, Mxra7, Bcorl1, Mapre2, Atad5, Shprh, Wdfy1, Usp34, Herc2, Nckap1, Nat9, Prrc2b, Tnp2, Ehd3, Ankrd33b, Akap11, Abca5, Usp22, Taok3, Taf1, Gm11735, Lingo3, Cemip2,
Nfatc2, Tnfsf4, Smc3, Prr14l, Arfgef1, Hacd3, Tmod2, Pou2f2, Aff3, Atxn2, Pde8a, Polh, Gm20716, Rnpep, Tulp4, Tlr1, Itga1, Rnf213, Xlr3b, Trim30d, Rps6kc1, Fam53b, Cdc14b, Igfbp4, Srcap,
Ggact, Tex11, Dhcr7, Hectd1, Ccr8, Ago1, Celf2, Rai14, Bmpr2, Gpatch2, Nedd4, Serpine1, Scd2, Abi2, Ralgapb, Klhl42, Ly75, Snx27, Cygb, Helz, C2cd5, Egr2, Prkdc, Senp1, Nfatc1,
Eps8l1, Man2a1, Usf3, Gata3, Smurf1, Dusp18, Kif24, Anks1, Rsu1, Stx6, Fgf2, Gfod1, Capn3, Gm6969, Usp25, Blm, Abca3, Art2b, Amer1, Six5, Son, Fgd5, Apc, Ube4b, Mib1,
Trp53bp1, Itpr1, Pdcd4, Ppp2r5d, Gm8116, Slc5a11, Rgs12, Ncoa6, Trav1, Prkcz2, Med14, Antxr2, Eng, Rbpj, Sidt1, Dcaf7, Nudcd3, Gne, Egr3, Sarm1, Smad3, Nup210, Erdr1x, Tbc1d16, Epb41l2,
Rev3l, Gatad2a, Hivep2, Ncor2, Eif4g3, Mical2, E030030I06Rik, Eml5, Sik3, Ttf2, Tirap, Dlg3, Celsr1, Ckap5, Gm15459, Prkce, Ralgapa1, Adgrl1, Rad50, Enc1, Arhgap21, Eya3, H60b, Mid1, Prrg4,
Lrig1, Rnf216, Stat1, Ubn2, RP23-313J14.7, Atrn, Diaph2, Usp37, Clasp2, Rad54l2, Rfx7, Rims3, Trip11, Synj2, Prdm16, Nsd2, Sulf2, Tpx2, Fbxo3, Ncapd3, Maml2, Pik3c2b, Tnfsf8, Pcca, Gm9923,
Nsd1, Bsn, Foxk2, St6galnac1, St6galnac2, Arf3, Atp9a, Dcaf8, Apoa2, Dpp8, Map3k4, Gypc, Slc15a2, Rttn, Mga, Camk1d, Tmem229b, Inpp4b, Bptf, Pdlim1, Entpd4b, Tspan2, Cep192, Hivep3, Csnk1g1

Gene set: Batf3 Programs Cd8 Memory GSE153341 1
Study: GSE153341
